CPC008 A549 6H-kuc103672 kuc103672n-10.0
Homo sapiens, Enrichr library LINCS L1000 Chem Pert

Set type: genes differentially expressed after treatment with a drug or compound
Resource: https://clue.io/

Up-regulated or higher (90):
- AAGAB (alpha and gamma adaptin binding protein)
- AASS (aminoadipate-semialdehyde synthase)
- ACO2 (aconitase 2)
- ADCK2 (aarF domain containing kinase 2)
- ADGRB3 (adhesion G protein-coupled receptor B3)
- AFF1 (ALF transcription elongation factor 1)
- AKR1A1 (aldo-keto reductase family 1 member A1)
- ANGPT2 (angiopoietin 2)
- AOX1 (aldehyde oxidase 1)
- APOF (apolipoprotein F)
- ASAH1 (N-acylsphingosine amidohydrolase 1)
- ATF5 (activating transcription factor 5)
- ATN1 (atrophin 1)
- ATP2A3 (ATPase sarcoplasmic/endoplasmic reticulum Ca2+ transporting 3)
- BAG3 (BAG cochaperone 3)
- BAIAP3 (BAI1 associated protein 3)
- BRD3OS (BRD3 opposite strand)
- C1orf115 (chromosome 1 open reading frame 115)
- CACNA1I (calcium voltage-gated channel subunit alpha1 I)
- CACNB2 (calcium voltage-gated channel auxiliary subunit beta 2)
- CALY (calcyon neuron specific vesicular protein)
- CAPN10 (calpain 10)
- CEP104 (centrosomal protein 104)
- CHCHD7 (coiled-coil-helix-coiled-coil-helix domain containing 7)
- CLIP1 (CAP-Gly domain containing linker protein 1)
- CNDP2 (carnosine dipeptidase 2)
- CPOX (coproporphyrinogen oxidase)
- CSGALNACT2 (chondroitin sulfate N-acetylgalactosaminyltransferase 2)
- CUL4B (cullin 4B)
- CUL5 (cullin 5)
- DDX10 (DEAD-box helicase 10)
- DKFZP434A062 (uncharacterized LOC26102)
- DLEC1 (DLEC1 cilia and flagella associated protein)
- DRD1 (dopamine receptor D1)
- EPS8L1 (EPS8 signaling adaptor L1)
- ERG (ETS transcription factor ERG)
- ETF1 (eukaryotic translation termination factor 1)
- FN1 (fibronectin 1)
- FTSJ1 (FtsJ RNA 2'-O-methyltransferase 1)
- GAPDH (glyceraldehyde-3-phosphate dehydrogenase)
- HAGH (hydroxyacylglutathione hydrolase)
- HESX1 (HESX homeobox 1)
- HMBS (hydroxymethylbilane synthase)
- HRH3 (histamine receptor H3)
- IFNA10 (interferon alpha 10)
- IGKC (immunoglobulin kappa constant)
- IL12A (interleukin 12A)
- IL16 (interleukin 16)
- INVS (inversin)
- ITGA2 (integrin subunit alpha 2)
- ITGA2B (integrin subunit alpha 2b)
- ITGA4 (integrin subunit alpha 4)
- KCND2 (potassium voltage-gated channel subfamily D member 2)
- KIAA0485
- KLK8 (kallikrein related peptidase 8)
- KRIT1 (KRIT1 ankyrin repeat containing)
- KRT19P2 (keratin 19 pseudogene 2)
- LAMA2 (laminin subunit alpha 2)
- LAPTM4A (lysosomal protein transmembrane 4 alpha)
- LARP1 (La ribonucleoprotein 1, translational regulator)
- LRP2 (LDL receptor related protein 2)
- MARS1 (methionyl-tRNA synthetase 1)
- ME2 (malic enzyme 2)
- MTMR7 (myotubularin related protein 7)
- NABP1 (nucleic acid binding protein 1)
- NEU2 (neuraminidase 2)
- NFIB (nuclear factor I B)
- NPR2 (natriuretic peptide receptor 2)
- NRIP3 (nuclear receptor interacting protein 3)
- OR10J1 (olfactory receptor family 10 subfamily J member 1)
- PATZ1 (POZ/BTB and AT hook containing zinc finger 1)
- PAX8 (paired box 8)
- PGAP6 (post-GPI attachment to proteins 6)
- PRC1 (protein regulator of cytokinesis 1)
- PRNP (prion protein (Kanno blood group))
- PTPN21 (protein tyrosine phosphatase non-receptor type 21)
- SNRPD3 (small nuclear ribonucleoprotein D3 polypeptide)
- STUM (stum, mechanosensory transduction mediator homolog)
- SYNRG (synergin gamma)
- TAF6 (TATA-box binding protein associated factor 6)
- TAPBPL (TAP binding protein like)
- TGM2 (transglutaminase 2)
- TM4SF1 (transmembrane 4 L six family member 1)
- TMPRSS3 (transmembrane serine protease 3)
- TRAM2 (translocation associated membrane protein 2)
- UGDH (UDP-glucose 6-dehydrogenase)
- WWC2 (WW and C2 domain containing 2)
- ZKSCAN4 (zinc finger with KRAB and SCAN domains 4)
- ZNF16 (zinc finger protein 16)
- ZNF33B (zinc finger protein 33B)

Down-regulated or lower (62):
PPP1R17 APOOL ZNF91 WASHC4 CD164 SLITRK2 MLN CENPM EGR1 CAPZB BTNL2 HSPA1A RBMS1 CEP164 FADS1 FAM120A HCG4B GAR1 HINT1 BEX4 ZNF862 ACBD3 SRSF11 GPC4 HMGCS1
HFE PLEKHH3 IGFBP3 CEACAM5 CYP4B1 APEH CTDP1 ARF6 NR1I2 ITIH4 CYP2A7 FDFT1 COPS8 ALPK3 GRIN2A ZNF821 ITSN2 AP1M2 APOBEC3G NFKBIE INPP5D COG7 ABCC8 DNAH9 TBC1D31
FFAR2 FGF12 DYNC2LI1 ABCA2 CRYZ EDA2R ABCC6 CHD3 BAX CEACAM6 RAB11B CPS1
